# trans-retinoic acid + hydrocorti GSE32161 mcf7:20

Organism: Homo sapiens
Source: Enrichr library MCF7 Perturbations from GEO
Set type: genes differentially expressed in MCF7 cells after a perturbation
Resource: http://www.ncbi.nlm.nih.gov/geo/

Up-regulated or higher (324):
OVOL2, ABCC4, TUBBP5, LMO2, SYBU, PRKCD, ADM, ZSCAN21, SAMD12, ARHGDIB, ID2B, PRSS23, HOXB3, BIRC3, MBOAT1, HPGD, ARFGAP3, AOX1, METTL18, S100P, B4GALT5, SNAI2, PPM1E, SYNPO2, TMEM123,
KLHDC2, ITGAL, RNASE1, ANKRD29, ABTB3, HOXA13, SMPD3, SLC44A4, PSMB10, BHLHE40, SELL, TSPAN5, FABP5, ETV3, ARRB1, PTGES, PLEKHS1, SRD5A3, BEX4, SPRY1, ANG, TRIM31, GDF15, S100A7, IFNAR1,
IL10RB-DT, DEGS1, ATOSA, DHCR24, EDDM3B, SLC13A2, H19, MAB21L3, OTULINL, SIGLEC15, MBNL3, PSMB9, ERP27, LOC100507642, KIT, LINC01002, SLC12A2, PLA2G2A, WNT5B, DHRS3, SLC22A5, LIMA1, HILPDA, IFNGR2, ALPK3,
PDZK1IP1, BCL6, IRF1, SHROOM1, CP, SKAP2, STAT4, INHA, HHEX, SAMD8, HOXB2, GSTA1, FAHD2CP, CYP26B1, IFFO2, LAMB3, CITED4, UPK3A, GABRP, FKBP5, KDR, ITCH, MAP3K5, LOC100506360, GAD1,
NDRG1, SERPINA3, GNA14, GK, PISD, ACP6, UBD, STK39, CCN2, PTPRH, CYP24A1, COMTD1, TIMP3, SLC51A, HCAR1, REN, ARHGAP26, TARP, BPIFA4P, TGFBI, PLEKHM3, HOXB6, CMYA5, KLF9, TGM2,
A2M-AS1, NEAT1, TSKU, LOC100129029, LOC100505656, PSMD6-AS2, ZKSCAN1, PSMB8, TMPRSS4, CEACAM6, BPIFA1, KLK6, LEAP2, TMPRSS2, PIGR, PSTPIP2, PLA2G10, MTUS1, HOTAIRM1, NBPF4, GALNT7, LOC100506748, ST3GAL5, ZNF503, SPAG4,
AKAP1, TSC22D3, RARA-AS1, BDKRB1, BDKRB2, RNF144B, STRA6, RNASE4, IGFBP4, FIRRM, SEMA5A, P2RX5, LOC100286909, FBXO32, KLF5, SLC37A3, CAPN13, BZW1, GPR160, TSPAN1, CEACAM1, SNORA72, KRT15, GPRC5A, ITPRIP,
LOC100287896, TNFRSF11A, TOGARAM1, MALL, SNORA21, AK4, STEAP1, PDE5A, LRG1, LINC00525, SPOCK1, ATP11C, CCNO, VMP1, HEY1, MXI1, RCAN1, ARMCX2, RHPN2, PRIMA1, HMGN2P46, SACS, ACE2, ID1, KRT4,
ELF3, LXN, HOMER2, TRIM2, SCNN1A, SERPINA5, SOWAHA, TNFAIP2, CD14, SOX9, VEGFA, FHDC1, BTG2, LAMP3, LCN2, NPPC, ELL2, PGCKA1, GNE, SGPP1, TIGD2, SAT1, LOC100190986, HOXC9, FAM174B,
RUNDC1, PDE8A, LOC101927523, HOXC13, HOXA5, COL6A3, SLC5A5, FGG, IGFBP3, BPIFA2, HCAR3, SLC4A8, ITGB2-AS1, LOC100134822, DENND11, TRAK1, HOXA-AS2, NRAD1, DCLK1, FBXW2, SLC22A4, NAMPT, ADORA1, GSAP, RAI14,
DOCK4, LOC100506245, S100A9, GPX2, GCNT3, TFPI2, SELE, EFCAB3, OLFM4, COXFA4L3, HOXA1, RPS16P5, GCNT2, TENT5C, ALDH1A3, RIPK4, ZNF281, GALNT4, NR5A2, MYADM, ABCA1, OGFRL1, EHF, SLC28A1, RIDA,
CCL20, CDH5, LEFTY1, FAR2, PRPS1, HOXA4, EPAS1, ABHD2, MYO18A, ACKR3, SLC35C1, CCDC160, SLC2A12, SCNN1B, MID1IP1, BTBD3, LAMC1, BPIFB1, MICAL2, ACOX2, SGK1, HOTAIR, SERPINA4, CSTA, ZBTB16,
CCDC83, SGK3, LOC100506266, AZGP1, ACSL1, LOC652993, KRT13, TARBP1, TMEM51, GK3, SAA2, DEPP1, CLMN, EGLN3, ARHGAP18, ICAM1, CYP26A1, NMB, RDH10, HOXA3, LINC01213, PRRG4, SMG1P5, ADD3

Down-regulated or lower (276):
ABAT ABCA12 ABCG1 ABCG2 ABLIM3 ACOT2 ADAMTS19 ADCY1 ADGRD1 ADRA2C AGR2 ALDH3B2 AMIGO2 ANKMY2 ANKRD35 ANXA1 ANXA6 APLP1 ARL4A ARMCX1 ASB9 ASS1 ATP2B4 ATP6V0A4 B3GALNT1
BAG1 BAK1 BASP1 BLNK BMP5 BZW2 C12orf75 C14orf132 C2CD4A C8orf88 C9orf152 CA12 CAB39L CACNG4 CADPS2 CALCR CALHM2 CAPG CAV1 CAV2 CCL5 CCR1 CD55 CDC25B CDH11
CDH18 CDH26 CDKN2B CLDN1 CLDN9 CLEC7A CLIC3 CLMB CLSTN2 COL4A5 COL5A2 CPEB2 CRIP1 CRIP2 CRYBG1 CXCL12 CYP4B1 CYTOR DDAH2 DEGS2 DGAT2 DIO2 DKK1 DLX2 DLX3
DNER DOK7 DPYSL2 DUSP5 EFEMP1 EGR3 ENC1 EPHA4 EPHA7 EVL F3 FADS3 FAM110B FFAR2 FILIP1L FKBP1B FLNA FLRT3 FSCN1 GADD45A GAS2L1 GATA3-AS1 GBP2 GPER1 GPR37
GRB14 GRHL3 H2AC6 H2AC7 H2BC21 H2BC8 H3C10 HERC5 HMCN1 HMGCLL1 HS3ST3A1 HSPA2 HSPB8 HTR1D ID3 IER5L IFI27 IGFL1 IGSF1 IGSF9 IL6 INHBA IRS1 IRX4 IRX5
ISG20 ITGA3 ITGB4 ITGB6 KCNE4 KCNJ8 KCNK12 KCNK2 KCNK3 KCNMB4 KCNN4 KIF26A KLHDC7B KRT80 KYNU L1CAM LGALS1 LINC00052 LNCAROD LOC100288911 LOC100506098 LOC100506922 LOC100509764 LOXL1 LOXL1-AS1
LRRC10B LTBP1 LURAP1L LYPD1 LYPD3 LYPD6B MAFB MAGED4B MALRD1 MAMLD1 MAP2 MB21D2 METRNL MFAP2 MGLL MLLT11 MMP13 MROH2A MSX2 MTMR11 MYLIP MYORG NAB2 NAGK NECAB1
NHERF2 NPNT NPY1R NRK NT5E ODAPH PAFAH1B3 PCDH10 PCDH7 PCSK2 PGLYRP2 PIERCE2 PKIB PKP1 PLEKHA2 PLEKHF1 PLK2 PLP2 PLPP3 PMEPA1 PODXL PPL PPP1R3C PRAG1 PRLR
PRRT2 PRTFDC1 PTGER4 RAB31 RAB3D RAMP3 RASA4 RASA4CP RASD1 RASSF8 RBM24 RBP7 RDX RHOB RHOBTB3 RNF43 RPRM S100A10 S100A14 S100A16 S1PR3 SACK1B SAMD11 SCHIP1 SCN1B
SDR16C5 SELENOM SEMA4C SFN SGCG SGMS1 SGPP2 SHISA2 SIDT1 SLC24A3 SLC25A43 SLC27A6 SLC7A8 SLITRK6 SMAD7 SMIM10L2B SOCS2 SOX2 SPMIP5 ST6GALNAC2 ST8SIA4 SULT2B1 SYT1 SYTL1 SYTL5
TAF5LP1 TAGLN2 TENT5A TENT5B TFPI THBD THBS1 TIMP2 TMEM205 TMEM45B TMTC1 TNF TNFRSF11B TRIB2 TRPS1 TUBA1A UBE2QL1 UGT1A10 UGT1A6 UGT1A8 UGT1A9 UPK1A USP18 VAV3 ZNF185
ZNF750

Study: GSE32161
